BRD-K99749624_linifanib_MCF10A_3_h_3.33_um
Homo sapiens, Harmonizome dataset LINCS L1000 CMAP Signatures of Differentially Expressed Genes for Small Molecules

Set type: small molecule perturbation
Association: gene-small molecule associations by differential expression of gene following small molecule perturbation
Measurement: gene expression by L1000 assay

Increased expression (49):
SCRG1, NFIB, CYB5R2, MEF2C, COL10A1, AQP1, MAP7, RCAN1, STOM, MTUS1, CD24, SYT1, PTMA, SFTPB, SORBS2, GRIA2, DCLK1, EFHD1, IKBKB, HOXC6, SFN, ATP1B1, GSTM3, CHGB, GPR37,
SPP1, TSPAN13, CHI3L1, SCGB2A2, CNOT4, PDLIM5, MGP, RRP8, INHBA, CLU, COL14A1, C3, SOX9, XIST, TXNIP, H4C3, TPD52L1, SERPINA3, 1060P11.3, TAGLN, COMP, TMEM176B, TENT5A, LAMP5

Decreased expression (30):
EIF1AY, NMU, TBC1D31, TIPARP, LOC100505650, PFKP, CHST2, ENPEP, SLC25A46, SCN3A, PHLDA1, ABCA1, COL5A1, MTCL1, SERPINB2, LOX, OPN3, WNT5A, P3H2, DDX3Y, MME, HCAR3, RPS4Y1, LYPD1, IL1B,
SEMA3C, SLC1A1, AGL, KDM5D, PSPH
